Set: Pink1 KO mouse GSE60413 sample 2274
Species: Mus musculus
Database: Enrichr library Gene Perturbations from GEO
Study: GSE60413
Set type: genes differentially expressed after knockdown, knockout, mutation or overexpression of the named gene
Resource: http://www.ncbi.nlm.nih.gov/geo/

Up-regulated or higher (252):
1500002I01Rik, 1700001O22Rik, 1700010B09Rik, 1700015C15Rik, 1700019M22Rik, 1700022A21Rik, 1700110K17Rik, 1810013A23Rik, 1810053B23Rik, 2700079J08Rik, 2900022M07Rik, 2900064B18Rik, 2900092D14Rik, 3110070M22Rik, 4930412F09Rik, 4930442J19Rik, 4930461C15Rik, 4930595D18Rik, 4931432E15Rik, 4933421D24Rik, 5730507C01Rik, 6030403N03Rik, 6720407P12Rik, 8030425K09Rik, 8030494B02RIK,
9030425L15Rik, 9030425P06Rik, 9230110I02Rik, 9430047G12Rik, 9530086O07Rik, 9630010G10Rik, 9630050E16Rik, 9930031P18Rik, A130033P14, A230058F20Rik, A230106O10Rik, A330075M08Rik, A930026B05Rik, A930030B08Rik, Abca4, Ace, Acer2, Adam24, Adap2, Ak8, Aqp1, Arhgap44, Arhgef39, Arid1b, Asb2,
Asprv1, AV099323, AY036118, Bach2, BB045044, BC053393, Bcas2, Bpifb1, C79122, C80425, C81615, Ca12, Calml4, Caprin2, Ccdc180, Ccdc70, Ccr6, Cd3d, Cd72, Cdh22, Cdhr3, Cdkn1c, Cfap65, Cfap95, Cldn2,
Clic6, Cnih3, Cnmd, Cog7, Col8a2, Col9a3, Coro6, Cpa1, Cry2, Cyb561, Cyp4a14, Cyp4f15, D130062J10Rik, D15Ertd509e, D2Ertd93e, D4Ertd617e, D630030B22Rik, D7Ertd783e, D8Ertd107e, Daw1, Dbp, Ddn, Defa24, Dhdh, Dmp1,
Dmxl1, Dnah11, Dnai3, Dnali1, Dusp1, Ecrg4, Efcab10, Lbp, Elac2, Enpp2, Espn, F5, Fam236e, Fam25a, Fam81a, Fanci, Fhad1, Folr1, Ftx, Gata5os, Gfra3, Gjd4, Gm17227, GM19651, Gm2090,
GM3620, Gm8203, Gm94, Gm9878, Gpc3, Gpr101, Gpr152, Gpr153, Gprc5d, Gsdmcl1, H1f8, H2-T11-ps, H2al3, Hmgb1l, Hpn, Htr2c, Ifi27l2b, Ift172, Igfbp2, Igha, Igkj1, Igkv8-30, Iglc3, Itln1, Itpkb,
Jchain, Jkampl, Kcne2, Kcnj13, Kcnk16, Khk, Kl, Klk1b7-ps, Klk1b9, Krt18, Krt28, Lamb2, LOC100505026, Lrrc74b, Mapk1ip1, Mapk8ip1, Mcoln2, Mgp, Mir155, Msantd1, Mt1, Mucl1, Myh1, Myh6, Myh7,
Myo7a, Neat1, Nsmaf, Nudt12, Oca2, Odad4, Or1e36-ps1, Otof, P3h3, Phyhd1, Pitrm1, Ppargc1b, Prg4, Prickle3, Prm2, Prodh, Rapsn, Rbp1, Ribc2, Rps4l, Rps6-ps2, Rspo4, Ryr1, Scn10a, Serp2,
Shisa7, Slc16a8, Slc25a41, Slc2a1, Slc2a4rg-ps, Slc36a1os, Slc4a2, Slc4a5, Slc6a1, Slco1a4, Slco4a1, Sostdc1, Spint1, Spmip6, Sprr2f, Spx, Steap1, Stk32a, Taf1c, Tcea3, Tcstv2c, Tm4sf5, Tmem252, Tmem53, Tmod4,
Tmprss11a, Tmprss5, Tnnc2, Tnni3, Trank1, Trim15, Tsks, Tspoap1, Ttr, Ube2u, Unc13a, Usp17lc, Vip, Vmn1r90, Vwf, Wdr86, Wfdc2, Wfikkn1, Wfikkn2, Wnk4, Xlr3b, Xlr4c, Zbtb16, Zdbf2, Zfp385c,
Zfp503, Zfp536

Down-regulated or lower (348):
Gucy1a1, Ntaq1, Brox, Kctd8, Lrfn5, Stambp, Ctxnd1, Hccs, Dr1, Vcpkmt, Spg21, Kdm5d, Zic4, Cacng3, Cnr1, 6430411K18Rik, Arhgdib, Arf2, Sf3a3, Ppp4r4, Syt1, Xk, Extl3, Kpna3, Lonrf2,
Hpgd, Tmem38a, Arl5a, Pink1, Glrx, Slc23a2, Rnf217, 5730433K22Rik, Pierce2, Dusp4, Lap3, Opa1, Pcsk1, Ikbkg, Sar1a, Fv1, Tubb2a-ps2, Vps51, Tdrkh, Mid2, 1700066M21Rik, Erc1, Mxi1, Bsn, 2900097C17RIK,
Smc2os, Fgf7, Tollip, Gorasp2, Lypd6b, Kpna1, Orai3, P2ry12, Acbd3, Steep1, Sec24b, Scrt1, Sema4d, Det1, Atp6v0a1, Lin7c, Otub2, Fzd1, Kif5a, Smad3, Abhd17c, Nhlh2, 9230114K14Rik, 3830408C21Rik, Pwp1,
Gabpb1, Mlst8, Tgoln1, 2900011G08Rik, Gpr22, Pcdhb8, Zfp354c, Ninj2, Aqp4, Mmp24, Crkl, Timm29, LOC100045796, Mob2, Zkscan4, Gm6756, Cmpk2, Grm8, Ano3, Ccl27b, Top2b, Kcnk10, Scamp1, Gm7854, Mapk9,
Ncoa4-ps, Yars2, Zfp37, P2ry1, Tmem9, Gtf2f2, Fzr1, Nrip2, Tmem33, Rprd1a, C1ql3, C130081A10Rik, Bcl2l1, Dennd5b, Lrrc59, Chst10, Snx13, Dnajc24, Trim13, AU023617, Jam2, Fundc1, Arl8b, Tnfrsf21, Dusp14,
Cyb5b, Adarb2, Plppr5, 3300002I08Rik, Crbn, Mab21l1, Cyria, Cradd, Tll1, Fstl5, Rcan2, Paqr8, Grin2a, Lekr1, Gabrb3, Cdh18, H3c2, Cpeb4, Zfp9, Gm6277, BB116930, Prkacb, A230072C01Rik, Fem1b, Atp23,
Glt28d2, Slc17a6, Scrn1, Ranbp6, Rnf141, Rab18, Vps35, Psmd10, 2210408I21Rik, Immt, Parva, Dhrsx, GM20245, Ttbk2, Sirpa, Nog, Spc24, Slc9a6, Nus1, 9330118A15Rik, H2ac23, Exoc6b, Cntn4, Stag2, Fam107b,
Ubr7, Arsj, P4ha1, Mgmt, Il34, Kcng4, Dyrk3, Sfrp2, Cggbp1, Sdr42e1, Gpd1l, Dyrk1a, Zik1, Wdr1, Atl2, Mmp16, 5430411C19Rik, Tspan11, Dnm1l, AA409368, Ankrd6, Isca1, Diras2, Lmcd1, Faf1,
Far2, Gpbp1, Rps6ka5, Kcnip3, Doc2b, LOC100039111, Fgf13, Zc3h12c, Cfap97, Trim44, Sprn, A730034C02, Mettl4, Kcna6, Twsg1, C76876, Caprin1, Alg10, Elmo1, Opn3, 2410022M11Rik, Stxbp1, Vps26b, Gpalpp1, Slc5a1,
Scd2, Arc, AU015603, Azin1, Rnf14, Khdrbs3, Klhdc10, Brinp2, Catspere2, Ap1s3, B330016D10Rik, Gm2223, Neto2, 1700071A11Rik, Bag4, 2610005L07Rik, Pygo1, Rin2, C030026M15Rik, Med27, Mgat3, Ccng2, Adcyap1r1, Akt3, Fxyd6,
Zfp60, Pgbd1, Mtmr2, Drc5, Clta, Olfml1, Wdr47, Nipal3, Crnkl1, Prorp, Slc18a2, 2900057H02Rik, Leprotl1, Chst7, Kcnab1, Spart, Arl15, Psmd8, Ccl27al, Bzw1, Rp2, Rnf38, Dlg2, Kif3b, Rasgrp1,
Zfp146, Rarb, Syngr1, Nsmce3, Nkrf, Prr16, Slc12a5, Cacnb2, Muc15, G6pdx, Ift22, Zfp930, Mgl2, Cidea, Tm9sf3, Snx12, Gmfb, Hs3st1, Rmnd5a, Gpatch11, Prox1, 5330421C15Rik, Sycp1, Cldn10, Clpb,
Ankrd45, Khdrbs2, Epm2aip1, Srsf10, Kit, Rab31, Cabp7, Kcnip4, Abca1, Hapstr2, Phgdh, B230219D22Rik, Tspan6, Cep83os, Mettl5, Wee1, Lipt2, Wdsub1, Fxyd7, Pafah1b2, Clec10a, Tmem106b, Fbxl21, Slc67a2, Tgoln2,
Cd99, Nup35, Swsap1, AI836737, Kcnu1, Rab37, St3gal2, Kpnb1, Grid2, Mkrn3, Sephs1, Lratd1, Setmar, Qpct, Ppp2r2b, 5730409L17Rik, Ednrb, Spin2c, Kitl, H2bc6, Arl2bp, H3c14, Gabrg1
